Carbonate Apatite Deliver Amounts GSE93162 1
Mus musculus, Enrichr library RNAseq Automatic GEO Signatures Mouse

Study: GSE93162
Set type: genes differentially expressed between conditions of a GEO RNA-seq study

Up-regulated or higher (250):
2010003K11Rik, 2900026A02Rik, Ace, Acer1, Acot11, Adar, Adgrg7, Ak7, Ankrd17, Anks4b, Ano1, Apoc2, Apol7a, Aqp4, Aqp8, Arhgap27, Arhgap32, Asb11, Tat, Atp11b, Atp12a, Atp1a1, Atp1b1, B2m, B3gnt7,
B4galt5, Bach1, Bhlhe40, Bmp2, Bnip3, Brpf3, Btnl1, Btnl4, Btnl5-ps, Btnl6, Btnl7-ps, C2, C4b, Camk1d, Capn13, Casp1, Casp7, Ccdc116, Ccl6, Ccl8, Cdc14b, Celsr1, Ces2c, Cfb, Ciart,
Cilk1, Cipc, Clcn2, Clic5, Clmn, Cnot12, Cobl, Coq10b, Cracd, Crybg2, Ctso, Cyp2c68, Cyp2c69, Cyp4f14, Cyp51, Dbp, Ddx60, Dennd1b, Dpep1, Efnb2, Egln3, Eif2ak2, Eif2s2, Elmod2, Eps8l3,
Epsti1, Erap1, Erbin, Erlin1, F3, Fa2h, Fer1l6, Fmn1, Fmr1, Ftl1-ps1, Gcnt3, Gfpt1, Gm12551, Gm2810, Gm45140, Gm9892, Gtpbp2, Gucd1, H2-D1, H2-K1, H2-Q6, Hectd3, Heph, Herc6, Herpud1,
Hk2, Hmgcr, Hmgcs1, Hpgds, Hsd11b2, Hsd17b7, Idi1, Ifi27l2a, Ifi27l2b, Ifih1, Ifit1bl1, Inpp4b, Irf7, Irf9, Itgb4, Kyat1, Lamb3, Ldlr, Lgals3bp, Lipo3, Lnx1, Lss, Luzp1, Ly6a, Ly6m,
Mall, Man2b2, Max, Mcf2l, Mecom, Mfsd6, Mgat4c, Mical2, Mlkl, Msmo1, Mtm1, Mxd1, Myo18a, Myo1a, Naip6, Nampt, Narf, Nat8f4, Nhlrc2, Nhsl3, Nipal2, Nlrc4, Nr1d1, Nr1d2, Nr1h4,
Oas1a, Oas3, Oasl1, Oasl2, Pals1, Parp12, Parp9, Pdcd6ip, Pde6a, Per1, Per2, Per3, Phlpp2, Plce1, Pld1, Plec, Plekhh1, Plin2, Plscr2, Pparg, Ppif, Prex2, Prkaa2, Psenen-ps, R3hdm2,
Rab11fip4, Rap1gap, Rasd2, Retreg1, Rflnb, Rnaset2b, Rnf212, Rrbp1, Rtp4, Sack1e, Samd9l, Scnn1a, Sel1l3, Selenbp2, Selenok-ps8, Sema4a, Sema5a, Slc10a2, Slc12a8, Slc13a2, Slc15a1, Slc16a3, Slc16a5, Slc20a1, Slc26a2,
Slc36a1, Slc37a1, Slc37a2, Slc40a1, Slc51b, Slc5a1, Slc6a4, Slc9a2, Slc9a3, Slco2a1, Slfn4, Smim24, Sorl1, Spats2l, Spint1, Sprr2a2, Sprr2a3, Sqle, Srcap, Srgap1, Sri, Sspo, Stard4, Sult2b1, Synpo,
Syt7, Tbc1d2, Tbc1d5, Tdrd7, Tef, Tjp2, Tldc2, Tln2, Tlr13, Tnip3, Tns4, Trak1, Trim31, Trip11, Ttc17, Umad1, Upp1, Usp2, Usp25, Utp20, Vipr1, Vps13b, Xkr9, Zbp1, Zmiz1

Down-regulated or lower (250):
Tbc1d10c, Slc16a11, Snn, Lonrf3, AI413582, Cirbp, Ighd, Mamld1, Mxd3, Dusp28, Jpt1, Ighv2-5, Insl6, Mettl26, Rps12-ps9, Fbxw10, Igkv12-98, Add3, Fcmr, Coro1a, Bola1, Gm20683, Abcg2, Ighv8-11, Mzb1,
Tlcd1, Tsen54, Leo1, Abcd3, Ubxn1, Ighv14-3, Med22, Polr1g, Ccdc112, Cry1, Slc37a3, Cmtm6, Pex11b, Maged1, Igkv4-57-1, Tmem229a, Misp3, Bok, Fermt1, Vmac, Ppdpf, Emc8, Ighv2-2, H1f2, Igha,
Nemp2, Pax5, Tcaf1, Ltb, Spon2, Samd1, Ctnnal1, Zdhhc8, Ighv3-5, Slc29a1, Fcer2a, Igkv1-135, Igkv3-12, H2aj, Usp49, Clpp, Cr2, Arhgap4, Ces1d, Tnfrsf13c, Prkar2b, Apoc2l, Ankrd13b, Hvcn1, Retreg3,
Dennd2b, Cd37, Gcsam, Fam171a1, Ypel3, Sir2l1, Siglecg, Tnfrsf19, Cacna1i, Cd79b, Pou2af1, Blk, Igkv4-80, Ubqln4, Acbd4, Dhrs1, Pcgf6, Elp5, Ier5, Slc30a2, Ccp110, Gm10233, Mfsd12, Tbl3, Trim7,
Rab24, Ighv5-4, Cdca7, Npas2, Mapk15, Igkv17-127, Camta1, Cd81, H2-DMb2, Slc39a4, Sash3, Xpnpep1, Klhl8, Gimap3, Adck5, Ell3, Nt5c2, Gmpr, Dnase1l1, S100a6, Abcg5, Slc52a2, Atg16l2, Clns1a, Gpc2,
Cd22, Ighv3-8, Cd19, Rwdd2a, Ighv1-42, Clec2e, Dad1, Gfer, Tppp3, Hsdl2, Chst3, Aicda, Cldn2, Col5a3, Epyc, Stub1, Napepld, Msh5, Stap1, Crip1, Dctpp1, Dnase2a, Stard3nl, Pgp, Ighv8-8,
Abhd8, Tusc2, Rasal3, Irag2, Ctns, Ighv5-12, Zfp444, Brme1, Atg101, Tmem139, Gm1972, Cd52, Ptbp1, Fcho1, Cpm, Ngb, Znhit2, Cd79a, Mpzl1, Bbln, S100a1, Krt12, Igkv4-59, Eif2b1, Igkv17-121,
Ntf3, Cyp2c65, Lyl1, Adgre5, Irf4, Hmg20b, Gba2, Ypel2, Lum, Ighv4-2, Nek8, Id3, Bmal1, Ms4a1, Tmem198b, Ighg1, Hyls1, Nuggc, Klhl6, Trpm6, Glul, Slc4a4, Nop16, Igkv6-13, Igkv4-74,
Lax1, Amt, Iglc2, Eif3g, Gga2, Bex3, Reep6, Tsen34, Erdr1x, Mast1, Irf2bp2, Pmm1, Cytip, Nfe2l3, Mfsd2b, Slc34a2, Kifc2, Mob2, Guca2a, Pdzd7, Ptprcap, Hid1, Fbxo44, Slc17a5, Agfg2,
Iglv1, Edn2, Jmjd8, Slc22a5, Dynll1, Nfil3, Fcrl1, Soat1, Slc16a1, Ighv1-14, Ssna1, Iglc1, Tmprss7, Klk15, Zfp1010, Ighv2-9, Ighg2c, Arhgdib, Slc35b2, Lifr, Sfxn3, Marcksl1, Jakmip1, Cxcr5, E2f2
